Organism: Homo sapiens
Source: Enrichr library LINCS L1000 Chem Pert
Set type: genes differentially expressed after treatment with a drug or compound
Resource: https://clue.io/

Up-regulated or higher (57):
- ACOX3 (acyl-CoA oxidase 3, pristanoyl)
- ADAMTS8 (ADAM metallopeptidase with thrombospondin type 1 motif 8)
- ADCY9 (adenylate cyclase 9)
- ADH5 (alcohol dehydrogenase 5 (class III), chi polypeptide)
- AGPAT5 (1-acylglycerol-3-phosphate O-acyltransferase 5)
- ANXA7 (annexin A7)
- APMAP (adipocyte plasma membrane associated protein)
- APOE (apolipoprotein E)
- ASB4 (ankyrin repeat and SOCS box containing 4)
- ASRGL1 (asparaginase and isoaspartyl peptidase 1)
- BRD3OS (BRD3 opposite strand)
- C1QA (complement C1q A chain)
- C1QB (complement C1q B chain)
- CDC14B (cell division cycle 14B)
- CDC42EP4 (CDC42 effector protein 4)
- CDH3 (cadherin 3)
- CDK10 (cyclin dependent kinase 10)
- CDK5R1 (cyclin dependent kinase 5 regulatory subunit 1)
- COL4A3 (collagen type IV alpha 3 chain)
- COMMD8 (COMM domain containing 8)
- COQ8A (coenzyme Q8A)
- CRYZ (crystallin zeta)
- DECR2 (2,4-dienoyl-CoA reductase 2)
- DNMT1 (DNA methyltransferase 1)
- DPF2 (double PHD fingers 2)
- EPS8L1 (EPS8 signaling adaptor L1)
- ERC2-IT1 (ERC2 intronic transcript 1)
- H2BC8 (H2B clustered histone 8)
- HADHA (hydroxyacyl-CoA dehydrogenase trifunctional multienzyme complex subunit alpha)
- HLA-DRA (major histocompatibility complex, class II, DR alpha)
- IL6ST (interleukin 6 cytokine family signal transducer)
- INO80B (INO80 complex subunit B)
- JMJD7 (jumonji domain containing 7)
- KCND2 (potassium voltage-gated channel subfamily D member 2)
- MAP2K2 (mitogen-activated protein kinase kinase 2)
- MEIS3P1 (Meis homeobox 3 pseudogene 1)
- MLEC (malectin)
- MTMR7 (myotubularin related protein 7)
- NBR1 (NBR1 autophagy cargo receptor)
- NCR3 (natural cytotoxicity triggering receptor 3)
- OSBPL7 (oxysterol binding protein like 7)
- PARD3 (par-3 family cell polarity regulator)
- PLXNB2 (plexin B2)
- PLXNC1 (plexin C1)
- POU4F3 (POU class 4 homeobox 3)
- PPP1R7 (protein phosphatase 1 regulatory subunit 7)
- PRDM2 (PR/SET domain 2)
- PTMA (prothymosin alpha)
- RBKS (ribokinase)
- SFRP1 (secreted frizzled related protein 1)
- STK10 (serine/threonine kinase 10)
- STUM (stum, mechanosensory transduction mediator homolog)
- TARBP1 (tRNA guanosine 2 -O-methyltransferase TARBP1)
- TJAP1 (tight junction associated protein 1)
- TMEM230 (transmembrane protein 230)
- TPI1 (triosephosphate isomerase 1)
- ZNF362 (zinc finger protein 362)

Down-regulated or lower (65):
DKFZP434A062, HSPG2, CASP10, GPRASP3, ATP2B3, EHD1, GYG2, ARHGAP32, EI24, LPAR2, GRM4, ALDH1A2, CA4, GOLGB1, ATP2B4, FOXG1, HBB, BLCAP, ASMT, BHLHE40, FERMT2, CDKN2D, EIF5A, AMACR, AKR1C1,
ABCC3, ANK2, LINC00472, CLEC7A, HFE, ALX3, APRT, CYP3A7, COL16A1, ETHE1, EPN1, IL27RA, PIK3R4, TERF1, ALPL, CDK16, BCLAF1, PUF60, GGCX, CLINT1, FAM149B1, HDAC6, ADAM23, IGFBP6, AQP1,
AKT1, COL10A1, COL11A1, DCUN1D4, IMPDH1, EPM2AIP1, UTP25, ARHGAP35, CLDN7, COLGALT2, STAMBP, AASS, GDI2, BDH2, ARHGAP33

Gene list: CPC013 NPC 24H-BRD-K05104363-10.0
